Organism: Homo sapiens
Source: Harmonizome dataset LINCS L1000 CMAP Signatures of Differentially Expressed Genes for Small Molecules
Set type: small molecule perturbation
Association: gene-small molecule associations by differential expression of gene following small molecule perturbation
Measurement: gene expression by L1000 assay

Increased expression (16):
- AKR1B1 (aldo-keto reductase family 1 member B)
- ALDH1A1 (aldehyde dehydrogenase 1 family member A1)
- BASP1 (brain abundant membrane attached signal protein 1)
- DDX3Y (DEAD-box helicase 3 Y-linked)
- DNAJB2 (DnaJ heat shock protein family (Hsp40) member B2)
- DYNLT3 (dynein light chain Tctex-type 3)
- GNAS (GNAS complex locus)
- GSAP (gamma-secretase activating protein)
- HLA-DQA1 (major histocompatibility complex, class II, DQ alpha 1)
- IGFBP3 (insulin like growth factor binding protein 3)
- MBOAT7 (membrane bound acylglycerophosphatidylinositol O-acyltransferase MBOAT7)
- PLAC8 (placenta associated 8)
- PRAME (PRAME nuclear receptor transcriptional regulator)
- RGS1 (regulator of G protein signaling 1)
- SLC19A2 (solute carrier family 19 member 2)
- YME1L1 (YME1 like 1 ATPase)

Decreased expression (18):
- THBS2 (thrombospondin 2)
- AREG (amphiregulin)
- ALDH7A1 (aldehyde dehydrogenase 7 family member A1)
- THY1 (Thy-1 cell surface antigen)
- CRIP2 (cysteine rich protein 2)
- FZD10 (frizzled class receptor 10)
- KRT19 (keratin 19)
- WT1 (WT1 transcription factor)
- CRABP1 (cellular retinoic acid binding protein 1)
- CADM1 (cell adhesion molecule 1)
- TPBG (trophoblast glycoprotein)
- GATA3 (GATA binding protein 3)
- DKK3 (dickkopf Wnt signaling pathway inhibitor 3)
- DLK1 (delta like non-canonical Notch ligand 1)
- SMAD1 (SMAD family member 1)
- ARL4C (ARF like GTPase 4C)
- WNT5A (Wnt family member 5A)
- TUBB2A (tubulin beta 2A class IIa)

Gene list: BRD-K52512893_SC 19220_VCAP_24.0_h_10.0_um
